Organism: Homo sapiens
Source: Enrichr library HDSigDB Human 2021
Set type: gene signatures collected for Huntington's disease research
Resource: https://www.hdinhd.org/

Genes (356):
ABHD4, ABLIM1, ABTB1, ACAA2, ACADVL, ACOT1, ACOT2, ACOT4, ACSM1, ACY3, ADPRM, AFG2B, AGRP, AHSP, AJUBA, AKAP14, ALG11, ALPK1, AMMECR1L, ANKRD13D, ANO3, ANXA7, AOPEP, APRT, AQP11,
ARAF, ARMCX6, ATAT1, ATP6V1G1, AUH, BDH2, BEND6, BET1L, BICC1, BLNK, BTBD6, C1QTNF1, C1R, CADM2, CALML4, CAPN3, CASP6, CAV3, CC2D2A, CCDC28A, CD59, CD74, CDH2, CDKL1, CELA1,
CFD, CIMAP2, CKM, CLU, CNDP1, COASY, COL25A1, COL4A1, COQ8A, COQ9, CPQ, CREG1, CRYAB, CRYM, CSAD, CSRP3, CTRB1, CTRB2, CTSD, CTSL, CTSV, CXCL10, CXCL16, CYB5R3, CYP4F11,
CYP4F12, CYP4F2, CYP4F3, DECR1, DELE1, DNM3, DPEP3, DRC4, DYNC2LI1, ECE2, ECH1, ECI1, ECI2, EDA2R, EFEMP2, ELK1, EOLA1, EOLA2, EPDR1, EPHX1, EPHX2, EXO5, FAHD2A, FAHD2B, FAM161A,
FAM219B, FAM3A, FASTK, FBP2, FBXO36, FBXO8, FBXO9, FLRT3, FTH1P19, FTHL17, FTL, GAA, GABARAPL1, GABARAPL3, GADD45A, GALNT11, GAMT, GATAD1, GDF5, GHITM, GIP, GMPR, GPR137B, GPR146, GPX8,
GRK6, GSTA1, GSTA2, GSTA3, GSTA5, GSTM1, GSTM5, GSTT2, GSTT2B, HABP4, HACD1, HADH, HIBCH, HMGCLL1, HMGCS2, HRH3, HSDL2, HTATIP2, HTRA4, IAH1, IFI44L, IFITM1, IFITM2, IFITM3, IGFBP6,
IL15RA, IL1RAP, INPP1, INPP5J, IQCB1, IQCJ-SCHIP1, IRAK2, ISG20, ITFG2, ITM2B, JAM3, KCNH6, KCNIP3, KLF11, KLHDC8B, KLHL35, KRTCAP3, L3HYPDH, LAMB1, LANCL1, LARGE2, LDHB, LETM2, LIPC, LPXN,
LRPAP1, LRRC52, MAB21L4, MACROD1, MAPRE3, MARCHF3, MCCC2, MCUB, METAP1D, MGMT, MGST1, MICAL2, MIPOL1, MOCOS, MORN2, MPV17, MT3, MTUS2, MX1, MX2, MYL9, NGLY1, NIBAN3, NIT1, NIT2,
NOB1, NOL3, NPC2, NPPB, NQO1, NRN1L, NTSR2, NUDT6, OBP2A, OBP2B, OLFML3, ORMDL2, OSGIN1, PANX2, PATJ, PCOLCE, PCOLCE2, PCP4, PDGFC, PDLIM4, PEX5L, PGAP4, PHF1, PHLDA2, PIGT,
PIGV, PINK1, PINLYP, PLBD2, PLCL1, PLIN5, PLN, PLPP1, PMM1, PNCK, POGLUT3, POLR3GL, PPCS, PPM1J, PRDX5, PRKN, PROCA1, PTDSS2, PTN, PTPRA, PXMP4, RAB11FIP2, RAB3D, RAB3IL1, RAD52,
RAPSN, RASL11A, RASSF6, RBFOX3, RCE1, RERG, REXO2, RFESD, RFT1, RGS13, RIT1, RPUSD3, RPUSD4, RSBN1L, SBDS, SCG5, SCHIP1, SDC2, SELENOS, SERPINB6, SERPINF1, SERPINI1, SESN3, SFXN4, SFXN5,
SGCE, SGK1, SH3TC1, SIRT3, SLC11A1, SLC25A23, SLC25A42, SLC27A3, SLC30A1, SLC33A2, SLC43A1, SLC48A1, SLC67A1, SLIT2, SMIM14, SMPD1, SNAI2, SNCG, SNX15, SNX32, SOD2, SPACA6, SPAG1, SPARC, SPINT2,
SPNS1, SQOR, SQSTM1, STAMBPL1, STK33, STON2, STYXL1, SULT1A1, SULT1A2, SULT1A3, SULT1A4, SUMF2, SYN2, TANGO2, TAPBPL, TAX1BP3, TCEA2, TCEA3, TEX19, TGIF1, THNSL2, TIPE2, TLCD4, TLR4, TMED3,
TMEM134, TMEM175, TMEM179B, TMEM205, TMEM220, TMEM223, TMEM231, TMEM37, TMEM62, TMEM63C, TMEM86A, TMOD4, TNFSF15, TNNC2, TP53INP1, TRIM54, TRIQK, TSKU, TST, TXNIP, UAP1L1, UBA7, UBD, UNC50, VNN1,
WIF1, WNT6, ZDHHC1, ZDHHC22, ZFAND2A, ZSWIM4

Set: Genes Up-Regulated In PC12 Htt-Q74 Vs PC12 Htt-Q23 Upon 72 H Of Induction PMID28499347
Study: PMID:28499347
